Perturbed factor: HDAC1 (DataSet_03_341)
Species: Homo sapiens
Database: KnockTF
Method: differential expression after knockdown or knockout of a transcription factor or cofactor; direction is not given

Most changed genes, in the source's order (500):
TRIM48, TRIM51, HDAC1, LOC440040, TRIM53AP, TARP, S100P, MCCC2, CYP11A1, DESI2, RRM2, CAMK2N1, TMEFF2, DNAJB11, KLKP1, HES6, DDC, CRLS1, SDC4, PMEPA1, H4C8, F2RL1, RDH12, GCG, H2BC5,
SERPINB5, TUBB4A, ERMP1, SLC7A5, GNG7, H4C3, GYG1, CROT, CDC25B, COXFA4L2, LYSET, COPRS, UGT2B28, MAST4, GNMT, BBS4, RAB4A, RPL15, SLPI, STK38, PEG3, HDDC2, TBXAS1, ARG2, HSPA5,
CWF19L1, HOMER2, CFD, DNAJB6, NREP, TMPRSS2, DUSP3, SYT3, MIR939, ADAM9, CAMSAP2, TRIB3, LOC100144604, ELL2, PPP1R3F, SLC2A12, F5, SEMA6A, PPM1A, PSAT1, RANBP3L, TBC1D13, NEK6, MRPL50, GNG5,
CLDND2, ARF3, CACNA1H, G3BP1, VPREB3, RIMS3, AMD1, BCHE, TMEM63B, REEP6, VPS4B, ERBB3, PGM1, CCNC, MAGEF1, H2AC19, FSCN1, FBXL17, MACROD1, H2AC18, HPGD, LAMA1, TIMP2, NPTXR, ZNF252P,
SLC39A10, PPIC, GULP1, TNFAIP8, H4C14, H2AC6, PIGH, COLCA1, HPS3, NKX3-1, OCRL, P2RX4, MYNN, NPTX2, CITED2, MBOAT2, SLC9D1, CDS2, LOC400027, PGLS, CERS4, GPER1, MIDN, SLC22A5, SLC45A3,
AFF3, NAAA, DHCR24, TXLNA, PABPC4, TUBB2A, RAB32, GFUS, E2F2, AHNAK2, MAPRE2, SORD, NMB, ALKBH7, STRADB, RAMP1, MYD88, SLC41A1, BLCAP, MYO1D, BNIP2, H2BC12, NSMCE2, AKIRIN1, OAZ2,
CENPN, POLR2A, IDUA, BFAR, AIFM2, YRDC, SESN1, TBPL1, NAT14, SLC7A6, ANKRD37, KCNN2, ENPP5, RNF11, SPOCK1, MSN, RALYL, TMEM62, CDC50A, STAU2, PTPN13, RAB11FIP2, RRP1B, LOC93622, MLF2,
SLC29A4, TNFRSF10D, TP53, PLPPR2, HLA-DMA, WDR18, PARVB, EDEM1, CFAP69, GOLM2, TACSTD2, RHOU, PTMS, DUSP5, TPRG1L, RBKS, RABL6, PODXL2, MAD1L1, PIP4K2A, H4C12, SLC39A1, IDS, UGDH, UGT2B11,
FLOT2, CTXN1, COL7A1, PTPRM, TSEN54, BFSP1, IDH3G, C1orf116, MEX3B, ETS1, GID8, MNX1, ADPGK, SLC29A3, ADGRL1, EPDR1, ATF4, UGT2B10, DYM, GTF2E2, CLDN12, ELOVL5, TPMT, DRC9, DCAF6,
REPS2, ATP6V1E2, BPIFB1, PANX2, WDR4, AMACR, UBTD1, RAB3B, GRWD1, CAPZB, STXBP5, THRSP, EXOSC6, CCDC92, MCM2, CDC42SE1, AMH, CHST12, KIAA0513, XPR1, CDCA8, TFF3, DGCR6L, GLYATL1, PCSK1N,
ASNS, TAX1BP3, RPS23, ACOT8, RNF150, TUBA3D, AGR2, BTG1, TCFL5, GSKIP, PRMT2, TYSND1, ZIC2, TADA3, PITPNM1, KLF13, NAT1, EPHX2, ZNF57, DHRS4, LRG1, GPHRB, PALS2, INTS3, GLMP,
ATL3, GBP2, TOMM34, TMEM59L, DSC2, KRT8, SH2D4A, CDK2AP1, SH2B3, MPHOSPH9, ST13, CCDC136, NAPRT, CHST10, TST, ST6GALNAC1, TGM3, CHST15, CALM1, PGAP3, FOXRED1, ABCC5, MTFMT, AGRN, FKBP5,
LAMP1, YJEFN3, DYNLT2B, ABHD6, ERGIC1, MAP1LC3B, STX6, MTCP1, COX7A2L, ATP6V1A, PIK3CB, PPM1H, GNPNAT1, TNFRSF12A, DRAM1, FKBP9P1, TSPAN3, CLDND1, CKS1B, RSPRY1, ACTA2, ARPC5, PRKCQ, CFDP1, DPYSL2,
ANKRD46, C22orf39, BECN1, GET1, NASP, B3GAT3, TESC, COA5, ATF5, IGIP, SH3BP4, RNF145, C3orf22, TIGD7, SAT1, INPP5A, CDH15, AMDHD2, ACADS, GNG10, SNHG1, CERS6, MST1, PRADC1, SNHG9,
CMTM7, SCD, ACP2, MIR572, ACTR1B, SUMO3, RRAGD, GARIN2, SIRT4, SLC35C1, HPX, STARD10, RWDD2B, OSTM1, UBR1, CYP2E1, ZNF783, CPSF4, LIMCH1, CSRP2, KICS2, ABCA2, LCP1, COL4A5, LMNB2,
PLEKHA3, SOX8, UBE2J1, COL6A1, PSMD11, AVPR2, SLC35D2, PLEKHF1, HELZ, PTTG1IP, SLC25A38, NADSYN1, B4GALT5, SLC39A4, NDST1, ARSK, ACP3, TRMT5, MYCBP2, MALL, PPIL6, NR1H2, PPFIA2, ATMIN, ABHD2,
FBLN2, BET1L, MFSD12, ACSL3, FKBP1A, TBX21, ABHD14B, MT1F, SLC25A23, PALD1, CLPTM1L, GNPDA1, PHLDA2, CTSD, SLC25A13, SNORD19B, H2BC8, BAMBI, CAMK2B, CHCHD6, ODAM, APOD, CFAP141, FUOM, CSTF3,
EBAG9, XRCC5, TMEM158, HPCAL1, IGBP1, HIVEP1, SC5D, ACADSB, CAMKK2, AHCYL1, GPHRA, AP5M1, CCDC88B, CAPN13, LHPP, NCAPG, HM13, BCYRN1, BNIP3L, GRB2, CFAP184, UNC13B, LAMC3, MRPL28, CTNNB1,
CCND1, RBPJ, SLC22A23, SIPA1L2, AMIGO3, ITFG2, CDADC1, P3H1, EMG1, RXRA, CYP46A1, FAM89A, CELSR3, PLEKHB1, ZNF622, NXN, IVD, MKRN1, DHRS4L2, RAB26, AKR1C3, PTPRR, KIF2C, KPNA3, MYB,
KCNMA1, CTSO, H4C15, TMEM87A, GOT2, LGI2, HERC3, TCF4, C1orf162, L3HYPDH, HEATR1, MIB2, HMGN2, CMBL, SH3GLB1, TTTY15, LOC143666, M6PR, TTC3, ARHGAP19, LOC729375, LINC00161, TBL1XR1, C19orf12, PDXP
